# BB-79-AG41_10uM

Organism: Homo sapiens
Source: Harmonizome dataset NIBR DRUG-seq U2OS MoA Box Gene Expression Profiles
Set type: drug perturbation
Association: gene-drug perturbation associations by differential expression of gene following drug perturbation
Measurement: gene expression by RNA-seq

Dose=10uM, Nvp-bbd130, Phosphatidylinositol 3-Kinase (PI3K) Inhibitors targeting AKT1, AKT2, PIK3CA, PIK3CD, AKT3, PIK3CB (Novartis, 11751126)

Increased expression (831):
VIM, ITM2C, CTSB, MT2A, RPS18, NNMT, RPL19, RPS9, RPL28, RPL10A, TIMP1, RPL13A, CD63, MT1E, RPS5, GRN, NPC2, RPS11, IL18, SQSTM1, AMTN, RPS19, UBC, EEF1D, C19orf33,
RPLP2, ZNF581, GPX4, FAU, RPL18A, BLVRB, RPL37, S100A6, RPL3, RPL38, RPS16, RPL15, RPL7A, NOP53, DEFB103B, RPS2, EIF1, RPL23, KISS1, RPL8, SELENOM, RPS8, RPL18, BEX2, RPL12,
TRIP6, RPS15, HEXA, RPLP1, ZNF90, GABARAP, SFTPA2, RPL29, HLA-E, RPS3, RPL41, GRINA, UBA52, NENF, RPL36, MGST3, NT5DC4, HDAC5, C12orf57, SLC25A6, ATP5MC2, RPL27A, VAT1, RPLP0, RPS27,
PFDN5, RACK1, RNF181, MRPL13, CATSPER1, SAT2, RPS21, SMIM29, SERPINE1, DNPH1, RNASEK, COMTD1, VGF, MZT2A, ETHE1, HMGA1, CEBPB, UBALD2, PRR9, TOM1, UBXN1, ABHD14B, MYCT1, CSTB, ACTG1,
BLOC1S1, POLR1D, RPS10, YIF1B, DDTL, IMPDH2, MDK, GSTO1, RPS4X, SERF2, GALE, ATP6V0B, TRAPPC2L, UXT, IFI30, DPP7, RPL31, RPL37A, RPSA, FTH1, TRAPPC6A, CSNK2B, URGCP-MRPS24, DCDC2C, DUSP3,
NUPR1, ESM1, CUTA, HS1BP3, NBEAL1, TMEM258, TRMT112, IGFBP7, GLRX, RPL26, MPG, CTSA, CCN2, EIF3K, RRAS, C8orf82, RPL32, LRP10, ATF4, ABTB1, CTSD, PMEPA1, RPL5, EEF1A1, SPSB3,
ECI1, ALKBH7, LRRC75A, ATP6V1F, CITED2, RPS12, COX6B1, TIMP2, TMEM147, DMKN, DDIT3, PAEP, ITGA3, OCIAD2, ATRAID, RPL30, RSL24D1, MAFF, AKR1A1, RPL4, SERP1, ABHD14A-ACY1, TNFRSF12A, PPP1R15A, PPP1R18,
HTN1, RPL23A, MYL12B, AMDHD2, RPL35, RPP25L, TMBIM6, LGALS3, PHC2, RPS25, LETMD1, GRHPR, MPST, HRNR, HSD17B14, FUOM, GADD45B, YPEL4, MZT2B, APEX1, LGALS1, VEGFB, GDF15, RBCK1, EEF1B2,
YPEL3, RAB32, UROD, RNF114, PQBP1, TMEM101, RNASE7, CCL3, POLD4, SELENOH, RNF5, RPL35A, CMTM3, EXOSC5, PPP3CA, KRT17, TXNIP, MICOS13, EIF3L, TMSB10, COLEC11, ZNF593, RPS7, COX5B, EIF3D,
AIG1, BBC3, SNRPD2, IFI27L2, NOB1, SLC27A1, EGFL7, FCGRT, ERGIC3, MAGED2, AVPI1, RPL22, HCFC1R1, SPNS1, CASP4, TGFB1I1, TSTD1, WDR45, TMEM256, AURKAIP1, RPS14, GOLT1A, MFGE8, ABHD4, UBXN6,
RPL36AL, CST3, FTL, ETV4, AEBP1, COL4A2, KIFC3, SSR4, RPS26, LMF1, DYSF, KRT18, TRIML2, WBP2, CYTH2, FBXO32, SOD2, PLAUR, YBX3, DLGAP4, RBMS2, LAMTOR4, EVA1A, RFNG, NLE1,
TRPT1, HAGHL, RPS27A, BEST1, HMOX1, TSPAN4, RPL11, MT1H, MC5R, SNX8, MAF, CD44, SH2D5, MRPL34, RPS24, CLCN7, METTL27, SCAND1, PEX16, MMP3, CLTA, PHB2, NDUFB11, NDUFB4, NDRG1,
PPP1R13L, TPT1, MXRA8, NFKBIL1, MEGF6, MCRIP1, BAG1, RPS28, GULP1, YDJC, MT1X, FAM174C, PXDC1, TMEM150A, HTR3A, CTSL, RPS3A, POLL, TMEM190, MFSD2B, ATP5ME, NT5C, GNPTG, SELENOW, CDKN1C,
GABARAPL1, ITPA, A1BG, GSTZ1, SMOX, NPDC1, CLIC1, SLC25A37, CLTB, ANKRD1, POLR2I, SMAGP, LAMA1, FRMD6, PSMB8, ITGB5, VSTM1, MRC2, HTRA1, ACD, TXNRD2, RPL27, CCL3L1, DDOST, RPS6,
ZNF114, ACTR1B, ANTXR1, SMDT1, ZNRD2, SELENOP, BIRC7, PLCD3, CLIP3, NAGLU, GAS6, HPS1, HLA-A, SCG5, CD22, AMIGO2, ZFAND2A, SLC41A3, CHPF, PLEKHO1, CTDSP1, GPX1, CYSTM1, EIF3G, RPL36A-HNRNPH2,
GTPBP6, NACA, TSEN34, HSP90AB1, KDELR1, EIF4B, TMEM45A, MGAT4B, TP53I3, C1QL2, RPS17, YIPF3, PSMB4, IL24, CHURC1-FNTB, SPATA2L, PSG9, RELB, CEBPD, EIF3H, WDR13, ACRBP, SPHK1, CAV1, LPXN,
PXDN, TOMM20, CD59, SPATA20, RHOC, TMEM141, APH1A, TMEM219, IGF2R, GMFG, DUSP12, STARD3, SLC25A5, LTAP1, RGL2, LAMP1, CREBRF, OST4, C11orf68, ERCC1, OSER1, UAP1L1, METTL23, PSMD4, ANG,
HLA-B, PPP1R35, CORO1B, VPS28, LY6E, KLF2, TMBIM1, SFXN3, PLEC, MCRIP2, QTRT1, SOX8, LTBR, HEBP2, LIMD2, ARHGEF18, OPTN, NATD1, DNMBP, GLI4, PPP1R1C, M6PR, SPINK1, REPS2, RPL6,
ZNF554, SP140, FLNA, TLCD5, MYC, PROS1, RPP21, CAMK2N1, NOP10, SYPL1, EIF3F, MXI1, SLC30A3, DAD1, NEURL1, APRT, ATP6V0E1, P2RX4, PLD3, EIF3M, MIMS2, AGTRAP, GSTO2, TGM2, ZNF33B,
ZFP36L1, IGBP1, ST13, RAB40AL, MRPS18B, PAGE2, TMEM134, PIGT, DRC4, SIRT2, IFFO1, PSME1, RPL14, SPCS1, ADGRE5, TBC1D25, CHCHD5, FKBP15, PIK3IP1, CLEC11A, PTPRF, ROBO4, MRPL52, TGIF1, COQ8A,
INPP5K, LSR, SHC2, COX4I1, CSAG3, NACA2, CTDSP2, NR4A1, DLGAP1, VGLL4, TUBA3D, CTSF, RASGRF1, SPATA12, CSKMT, RPS13, IER3, CIRBP, APLP2, ARHGEF28, HRK, VMP1, PCBP2, LY96, SEPTIN5,
HAUS4, MYL12A, CYB5R1, EFEMP2, NME2, GPR176, PPP1R3B, COX6A1, DPM3, KLF13, FBXO17, GREB1, MAPKAPK3, AHNAK2, GDF7, GAS1, HDDC3, CIAO2B, RRAGD, KLHL24, ACAP1, NSMF, MDFI, FAAP20, BTN3A3,
SPG21, CERS2, SRI, IFITM3, ID3, TTC9B, IRF2BP2, MRPL45, RAB3IL1, DNAH3, RGS10, WASHC2A, SYCE1L, MRPL10, SLC6A8, CHI3L1, PABPC4, NONO, TOLLIP, MYL3, ETNK2, SLC20A1, RAB24, TMEM198, KLHL36,
SLC67A1, DCTD, TMEM120A, FAAP100, COPRS, PHF24, SNU13, GAA, MROH1, SUMF2, GET3, MSRB2, HERPUD2, SPSB2, LRRC8A, ANO2, GPR137B, MGLL, COMMD6, LEPROT, ING4, PITPNC1, BEX4, ATP5PD, JOSD2,
WASF2, GPNMB, PCID2, FAM86B2, ABL2, UNC13D, SLC2A3, BHLHE40, SLC66A1, MARK4, POLR3D, GAL3ST1, ATP6AP1, PCSK1N, VAMP3, ABCA3, WIPI2, TUBA3E, SAA2, SLC43A1, SNAPC2, RASA4B, TBC1D2, URM1, NOSIP,
HBP1, WDR54, HMGCL, ZFHX3, UPP1, JMY, PLP2, PGPEP1, NANOS3, EXT1, POLM, PKD1L2, SURF2, HAX1, TMEM18, DAZAP2, FMC1-LUC7L2, TPM2, LBX2, RETREG2, ESRRA, HTRA2, ERP29, CCDC142, SHARPIN,
MOSPD3, NBR1, ARRDC1, COL6A2, NEURL2, FAM177A1, PEA15, BOK, ISG20, RAB29, FAM24B, NEDD4L, ATG13, HDAC11, RXRB, ARSA, UNCX, MTCH2, EMD, PRELID3A, RTL8A, COMT, ARHGEF1, CLN6, SPACA9,
OBSL1, RNASE1, SERPING1, DALRD3, C5orf46, CUEDC2, PAWR, PPOX, GNS, MDP1, BCKDHA, ILK, NKAIN4, FAM3A, UBE2QL1, IER2, TP53I13, LENG1, SSR2, PHF1, TBC1D2B, HSD17B8, PRKG1, UCN, CRTAP,
COX7A2L, GNG5, EMILIN2, TFPT, SURF1, PIP4P1, ORAI3, NSMCE1, CORO7-PAM16, KANK3, CCN3, FLCN, MIF4GD, DNASE2, DNAL4, WDR74, STAT2, F2R, HGS, GHDC, PSG4, MRNIP, MAD1L1, TSHZ2, AUP1,
WASHC1, APP, GPSM3, GTF2F1, NUDT16, C1S, KLF5, PEX10, RNASEH2A, SUPT4H1, RSPH1, ITGAX, MTMR14, LAMB3, ID1, NPIPB15, C1orf50, LYPLA2, CAV2, KLF15, MXD4, SPOP, PHLDB3, PSMG2, NCF2,
RHEBL1, NUCB1, SLC38A9, ASGR1, LTBP3, TBC1D17, PRICKLE1, SLC39A13, GDAP1L1, YIPF4, SLC39A1, TRIB1, GAB2, HLA-C, KLF6, ARMC10, METTL26, EIF2S3, NOL7, TEX264, ATP6V1A, SLC3A2, FST, YPEL1, CARD11,
SLC35D2, TM4SF1, ZNF579, RPS29, SNRPF, TPCN1, INF2, OOEP, ZDHHC4, TAGLN, SLC17A5, PLK3, SASH1, SYF2, OAZ3, CD9, SYNE3, RPL7, WDSUB1, ELOB, RINL, HLA-F, STXBP6, TSLIG3C, SERPINB1,
IL4I1, SERINC2, DUSP2, BCL2L1, ARL10, ZNF383, CCNB1IP1, MMP2, DLL3, ETV5, TRIB3, CLNS1A, HSD17B11, NOA1, BCL6, PEBP1, KLHDC8A, ZFYVE19, MYL5, ATG14, GNL1, ZSWIM4, CDK5RAP3, PCED1A, CACFD1,
COX5A, DEDD2, UNC13A, GALNS, GLMP, SYTL3

Decreased expression (1209):
REXO2, TUBA1B, TUBB4B, NDUFAF8, MYBL2, EDN2, DHRS2, TPI1, TFDP1, TUBG1, JPT1, SDF2L1, CENPM, TK1, PDLIM1, GPC1, HNRNPAB, RRM2, DTYMK, DDIT4, PRDX1, BIRC5, THY1, MAGED1, HSPA1A,
CENPX, PDZD2, PHGDH, CCT7, CCNE1, PSMD2, SCD, ENO1, SDC1, DNAJA1, LOC112694756, VPS72, SAFB, CALR, FSCN1, ELAVL1, CSE1L, S100A10, POLR2E, TUBA3C, TIMM8B, PGK1, MCM3, NDUFS6, CHAC1,
TYMS, HNRNPA2B1, TMEM109, EIF5AL1, SERPINH1, LMNA, RBM14-RBM4, FEN1, MAP7D1, E2F1, MLF2, ATOX1, TACC3, KRT75, KRT81, HSPB1, VCP, ACOT7, CAVIN1, APLP1, DNMT1, DNAJC9, FADS2, UBL4A, FKBP4,
GINS2, TFRC, HNRNPD, UQCR10, MARCKSL1, NACC1, MELK, MTHFD2, UBE2C, S100A2, CYCS, AP2S1, SRSF2, GLS2, TEDC2, NOP56, TCF19, PGP, RRP36, HDGF, PSMD3, GSTM4, POLR3K, PKMYT1, SIVA1,
FANCA, PSMC3, RANBP1, NME1, USP5, RAD54L, CRABP2, SAC3D1, DEF8, CALM1, TMSB4X, AP2M1, DENR, NDUFA9, MYL6, POP7, TOMM5, MRPS7, CHAF1A, STMN1, COTL1, PSMG3, STIP1, MRPL14, CDC6,
CCDC167, SLC25A10, PKM, SRMS, NES, TIMP3, FASN, NAA38, MRPL30, LSM4, LRRC59, PFDN1, ANXA2, BUD31, CDC20, MICOS10, TBCD, NUDC, SNRPB, HAUS8, MAPKAPK2, UQCRQ, YWHAQ, TXNL4A, ITGAE,
RUVBL1, RNF187, XRCC6, EIF3B, CDCA5, ORC6, ICMT, DNAJC8, LDHA, CXCL14, HSD17B10, EIF4EBP1, POTEF, LRR1, DNAJC5, UQCC2, UBE2L3, SNRPC, ZWINT, EDARADD, CPA4, UQCC3, MCM5, OAZ1, SPARC,
SREBF1, HES6, POLA2, CNOT9, CLU, GPT2, PLCXD1, PSMB6, RANGAP1, GLIPR2, KRT80, DYNLL2, MRM2, NDUFS5, MEA1, MRPS11, SRRT, MRPS34, RBP1, TRIM16, MCM4, TMED9, SLC7A5, CALB2, SUMO2,
STRA6, MKI67, WDR62, CCND1, TOMM40, CBX4, DNAJB1, CDPF1, MCM7, TAF6, ANXA1, PAQR4, DYNLL1, ATP5F1E, JMJD6, PCNA, AK1, THOP1, CDCA3, RPN1, ATAD3B, MTFP1, DDB2, CLSPN, ZMYND19,
SRFBP1, YWHAH, NUP62, PARK7, MPRIP, FDXR, PYCR1, ATP5MC1, POLR2D, YWHAE, NUDT15, FHOD1, SRSF7, HSPA5, C1orf122, MRPL49, KRT10, MTLN, C1QTNF2, HMOX2, POLR2L, NOL12, CCND3, PRPF19, PSME3,
GNB1, FUS, YKT6, MRPL41, TNNT2, ABHD6, IRAK1, NF2, KCNJ3, SF3B4, CDC45, POLD2, ANAPC11, SNRNP70, ADRM1, DHCR7, FOXM1, CA12, MTHFD1, CKAP4, MICALL2, LUC7L, KLHL25, USP39, SH3D19,
CDK2AP2, PSMD1, PSMD8, DCTPP1, RBM8A, SHCBP1, PARP2, GUK1, BMP4, RAB5C, RAD51C, PRDX2, CALM2, RAP2B, WNT11, DDX56, MTFR2, MCM6, SNRNP25, CNN1, USB1, E2F2, ANAPC7, CUEDC1, TXNDC5,
RAB8A, ERH, PFN1, SNRPG, ANKRD2, MLEC, MTCH1, SLC1A5, NCAPH2, ERG28, C4orf46, RBM10, AURKA, PHLDA2, KPNA2, PUF60, ASF1B, IMPDH1, ARPC5L, CRELD2, LOXL1, CDK11A, BOP1, ANAPC5, PSAT1,
CKAP5, PTCD1, NDUFS8, RAB7B, KPNB1, GNA11, SH3BP5, NEDD8, PRIM2, FTSJ3, KIF18B, COX8A, PSPH, TCF7L1, CBX1, ROMO1, CDC123, AKR1B1, C11orf24, AP1M2, DPP3, DHX30, MAPKAP1, SEPHS1, ILF2,
CHTF18, BCAR1, HMBS, CNN3, CCT2, SAE1, SUPT16H, CCNB1, CDK2, CCT5, SEC61A1, PRPF8, EBNA1BP2, ATP5MF, ANKRD52, FOXS1, MICALL1, SH3BGRL3, SRSF9, PSMC5, TIMM23, SEPTIN11, ALDH1B1, DPYSL3, USP22,
KRT14, POLR2J, CDKN3, CYB5A, ANAPC15, EIF2S1, NPLOC4, ITPKA, RELT, HSP90AA1, HIRIP3, CCDC137, POLR2F, PLEKHG3, CCDC85C, AHSA1, DAG1, NAP1L4, MAP1B, GPATCH4, TMEM167A, STARD7, S100A4, CCL26, GNAI2,
HDGFL2, PGAM5, SEM1, MMACHC, PPP4C, SAMD11, SLC7A11, SKA1, MAPK1IP1L, SUV39H1, TPX2, CALM3, SLC12A7, CKB, L1CAM, COPS9, EHD4, MROH6, POC1A, CBX2, CDC42EP3, CCDC12, LSM7, EPHB3, PPIF,
GRB2, KHK, IGFBP6, PACSIN3, WFS1, HYOU1, PGAM4, CDK1, SLC25A21, LETM1, EXTL3, TTF2, SPAG5, PFKP, POLD1, GINS4, NPPB, TEDC1, PITPNB, CTXN1, RPS27L, SRSF3, SEC61B, RNF126, ANXA6,
DGCR8, TIMM17B, KIF2C, FOXP1, KDM1A, TICRR, TARDBP, TANK, ASB6, KIFC1, RAN, ABCF1, POMP, SMARCA4, CENPO, CENPN, ORMDL3, NDUFB10, TSEN15, AP1M1, SMC4, SMARCD1, NUDT1, CBX5, TENT5B,
TOP2A, NCAPD3, DDX3X, AKIRIN1, HMGCS1, HSPBP1, RPS6KA1, TUBB6, SOAT2, CLDN4, CDK5RAP1, RARRES2, GPX8, TIMM17A, HRCT1, CAPZA1, KIF4A, HMGB2, NUDT5, BAG2, MRPS35, PSMA7, SMARCB1, MYCBP, TMEM9,
MFSD2A, SZRD1, RDH11, POLE3, SKA2, BRICD5, LSM1, EXO5, EI24, TAGLN2, LRIG1, RAD9A, S100A11, NUDT16L1, PHPT1, DPH3, TIMCC, TMPO, PRC1, PLK2, MAGEA3, HSPE1, FADD, IGFBP5, RTF2,
LAMA5, KIF23, SRSF4, FDFT1, ASRGL1, PCBP1, RTCB, SPECC1L, DTL, SURF4, BRI3BP, CTPS1, TIMM44, MRPL23, CASTOR2, SRP14, XPO6, PDIA6, ARPC1A, PDGFC, PSMB5, PMPCA, SDHAF2, MRPL46, HJURP,
NTHL1, PPME1, TRMU, RFC2, HNRNPA0, PCBP4, NFIB, CENPF, KIF20A, RFC4, EIF4G2, PDXK, TP53I11, DAXX, SLC6A9, XRCC3, SNRPA1, DBNL, RMND5B, BMP1, RECQL4, SLC39A3, TNIP2, COL1A1, WDR82,
EME1, LAS1L, NUP93, MSMO1, NINJ1, CDC25A, VPS29, LUC7L3, BCCIP, APOBEC3B, TMA7, SHB, CNOT1, NUP188, NRIP3, B4GALNT1, MAPRE1, EIF4A3, TUBB4A, CEBPG, LCTL, SAR1A, MYH10, GTSE1, SLC35A4,
BCL2L12, ATP5F1B, KNSTRN, ILF3, GEMIN4, GAS2L1, IPO13, PARP1, SV2A, EZHIP, PA2G4, CCT6A, FLNC, SAFB2, ARL3, NREP, ARSI, PPIL1, CHST6, MRPL20, DCXR, TUBB, HNRNPA3, PTMS, NOC4L,
KCTD2, LZTS1, TECR, KIF22, TMEM37, FANCD2, NSD2, TTC1, KIF5B, TARBP2, ALYREF, GPS1, MPP2, KIF11, PPM1G, ARF3, RAD51, BMS1, MGME1, MXD3, DLGAP5, MCM10, SRSF10, SPATA33, CAMK2G,
BUB1B, TRIM58, GLRX5, CNPY4, JPT2, SDHA, AP1B1, EFTUD2, SLBP, CKS1B, CSK, CEP85, FANCI, ABCF3, SESN2, GMPPB, DKC1, FOXO6, ADI1, ROGDI, PTMA, P4HB, YWHAZ, TRAIP, FASTKD4,
ATAD3A, HAPLN1, MOV10, TBK1, C1QL1, HR, TLN1, NXF1, SLC27A4, CD70, TOE1, NDUFC2, WNT5A, ALKBH5, NT5DC2, CAPNS1, RAB15, PSMA4, PRELID1, KRT8, ADD1, EPDR1, PSMC3IP, PITPNM1, GAPDH,
PDAP1, RRP7A, INPP5J, EIF4E2, MRPL48, SLC35F6, PGM1, CCM2, ATP5PF, WDR76, CENPB, LTO1, SRGAP2, SHMT1, CX3CL1, SFXN5, B4GAT1, P3H4, CHCHD6, MTG1, NHP2, MOB3B, PLEKHJ1, TIMM13, SMTN,
SPTB, SGCB, MAB21L4, SELENOK, MOB1A, NME4, TGM1, EVL, ACTR1A, PRPF31, XPO1, GAMT, MSI2, WRAP73, LSMEM2, CS, EIF2AK2, HERC2, DEGS1, HSP90B1, SENP3, MTHFD2L, WDR18, LAPTM4B, JMJD8,
CCNF, MAGEA4, TRIP13, ECHS1, DHCR24, DYNLT1, CCZ1B, RFC5, GINS1, PRPF4, C12orf75, LINC02762, NAA10, FARSA, TSPAN17, MPV17L2, UTP11, FAM91A1, NOMO1, PLCB3, ATP5MC3, TAF7, MANF, TRA2B, SCRIB,
EFR3B, TMSB15B, NDUFB2, UBE2J2, EEF1A2, ACKR3, CMSS1, CALU, RRM1, HACD3, MAGEA1, PPP5C, PSMC2, CYB5B, RNF216, PTGES2, PBK, KIAA2013, RNPS1, IMMT, NPPC, HSPA4, MORF4L1, GMNN, UBE2M,
SSRP1, LSM10, PSMC4, BCAT1, CDCA8, SPANXB1, MRPL12, BID, CADM4, FN3KRP, MYDGF, SEC13, SMCHD1, TSPO, BRMS1L, RBM3, BRAT1, FGF21, SPC24, CDCA2, MID1IP1, SLC2A1, POLR1B, GORASP2, RAB5IF,
MED24, CAPN15, IER3IP1, DDX1, TIMM50, LDLR, UBE2N, CENPH, EIF6, SYNCRIP, TUSC2, NACC2, METTL17, SPCS3, SSNA1, GDE1, C19orf25, ZW10, WDR77, P4HA2, UBE2V2, PPP6R1, FAM168B, PPM1D, OSBPL10,
ATP5PB, TRIM28, EMC8, ANKRD11, ARF1, PACSIN2, TIMM22, YWHAG, KIF3C, IKBKG, NCLN, DBI, LMBR1, PLOD1, MRPS25, SACK1D, UNG, NUP98, GRWD1, PPID, NDUFA8, MN1, MRPS10, RHNO1, ENTPD4,
TMEM214, SCARA3, LRRC14, ZCCHC17, SLC1A4, ESCO2, CDCA4, MESD, MMP24, ARGLU1, XPO5, UBE2T, NCBP1, RPUSD1, PFN2, MED16, RNASE12, GPR162, TRIM6-TRIM34, NOLC1, LPCAT4, NSUN5, B4GALT1, DPEP3, PSIP1,
STK39, NQO1, ZNF544, NELFCD, S100A3, WDR5, SLC1A3, ZNF592, SRSF1, LARP6, RHOT2, CRIP2, BOLA3, DDIAS, HAUS7, ABCF2, SERTAD1, TUBB2A, COA1, DZIP1, DBN1, GXYLT1, TNRC18, RAD18, NDUFS1,
MSL1, AUNIP, ARFIP2, SND1, SFXN1, MPDU1, AAGAB, ALDH7A1, FSTL1, CYB561, PI4KB, SARS2, GATAD2A, CENPW, G3BP2, PSMD7, TRIM3, USP7, CRYAB, NDN, VDAC3, PSMD14, SAMHD1, UNKL, CKAP2L,
TTL, CCDC80, SNX11, RGMA, PPP2R1A, PALM3, HNRNPR, BAZ1B, TMEM106C, HMCES, DHX9, TUBA4A, RAB4B, SLC38A12, OTULIN, NOC2L, RBX1, PSMD11, TIGAR, TMEM200C, FARSB, PRMT2IP, SFPQ, EIF4G1, NCAPH,
CEP55, PPP2CA, ZNF467, GJD3, ARPP19, PIGW, GNB1L, MUSK, RABL6, TEAD2, TBC1D24, BLM, SCAF1, FASTK, STUB1, CDC42EP4, PTPRA, LPIN1, GGT1, MED27, AMPH, C1orf198, HNRNPC, EIF2S2, THOC3,
ELOVL6, RUSC1, GALNT2, MPZL1, SRP9, PPP4R1, TMEM268, FKBP14, POLGARF, CAPZB, DUS1L, NTMT1, LOXL4, RBBP4, RAD54L2, EIF2B3, COX7B, FOXK2, MAP2K2, UCP2, LMNB1, CAPN2, SPC25, TMED1, ATP6V0C,
TPGS1, DNM1, EFHD2, AURKB, GTF3A, HRAS, PIDD1, KPNA1, CABIN1, SDHB, S1PR3, MRFAP1, USP1, NADK, NRIP1, GNL3L, PREB, GOLM1, ARRB1, SNF8, CLPB, PDE7A, LRP8, PLCE1, SF3B3,
UQCRC1, STK25, EIF2B5, MAP3K20, OTULINL, CCAR2, ING3, ADGRG1, E2F8, RAB1A, LMNB2, KLHDC3, RNASE3, WDR1, GPN1, MVK, TCOF1, REEP4, NUCKS1, ECE1, NUBP2, TBC1D31, RAP1B, ZCCHC24, MASTL,
CDC27, GPRIN1, LYAR, RTEL1, SLC25A1, PSMD12, TROAP, SLC31A1, DDX46, KANK2, MRGBP, ARHGAP19, EWSR1, TCF15, TXLNA, EXOSC2, DHX57, HYAL2, ADGRB2, ALDH3A2, KIAA0930, PIP4K2A, ANLN, UBE2K, FBXL18,
HCFC1, CNOT11, CBY1, DRAP1, ZNF511, SPATA2, RNF34, PLIN4, STAC, ARPC2, TXNRD1, DDX24, ANKRD9, ACTR3, TRAPPC1, MRPL40, PIMREG, CDK2AP1, PPP2CB, POLR1A, TRA2A, PTTG1, SLC2A4RG, UBE2L6, MRPL58,
MED6, TIMELESS, KREMEN2, LEO1, MED20, PCLAF, CCDC69, UGP2, IDH3B, KNOP1, SDC3, GOT2, PSRC1, SPTAN1, HIGD1A, MRPL4, TUBGCP3, SMC1A, MYL2, TMEM184B, BNIP2, STIL, FAM107B, KDM4B, LDLRAP1,
MBOAT7, RANBP9, TTC38, SOCS4, NFATC3, WDHD1, ATG101, PAPSS1, DUSP8, RASSF7, SPINDOC, NRGN, CINP, GTF3C4, ZNF281, C6orf136, TMEM255A, ATAD5, RAB11A, COXFA4, MRPS9, NOP58, U2AF2, RNASEH1, PDIA4,
ISG15, GTF3C5, NFYC, POP5, PSME2, MAGEA6, RAB34, ANP32A, HRH3, PPP1CA, TSPYL2, TLNRD1, SNRPE, GSK3B, FTO, PHF19, BCLAF1, CMC2, ARHGEF39, COLGALT1, ADAMTS15, POLRMT, PDIA3, C19orf53, FBN2,
RTN4, NSMCE3, ZNF207, DOT1L, HMGB1, UBTF, SPACA6, WDR46, ILDR2

Link: https://pubchem.ncbi.nlm.nih.gov/compound/11751126
